Organism: Homo sapiens
Source: Enrichr library LINCS L1000 CRISPR KO Consensus Sigs
Set type: genes differentially expressed after knockdown, knockout, mutation or overexpression of the named gene
Resource: https://maayanlab.cloud/sigcom-lincs/#/Download

Up-regulated or higher (243):
ABCC4 ACTN1 ADAMDEC1 AGR2 AHSP AKR7A2 AKR7A3 ALAS2 ALDH1A2 ALOX5 ANO10 ANXA3 ARHGAP6 ASNS ATP8A1 BASP1 BCAS3 BCL2A1 BIRC3 BST2 BTG2 CADPS2 CASC3 CASP10 CBX7
CCL5 CCNB2 CCR2 CCR7 CD1D CD2 CD4 CD40 CD48 CD86 CD8A CDC20 CDH3 CHMP4A CHN2 CHST2 CKB CLEC4A CLGN CLSTN1 COCH COL18A1 COL4A5 COL4A6 COL9A2
COQ8A CPVL CSGALNACT1 CST3 CTSH CXCL10 CXCL11 CXCL13 CXCL9 DDOST DEFA5 DEFA6 DEPP1 DES DET1 DHRS9 DNMT3A DPYD ECHDC2 ELOVL5 EMX2 ENO2 ENTPD1 EPHB2 ERAP2
F13A1 FADS1 FAM117A FCER1G FCGR2A FCGR2C FCN1 FGL2 FHIT FIS1 FUCA1 FZD5 GALC GALNT12 GALNT7 GBP1 GCA GIMAP4 GIMAP6 GMPR GPR65 GPRASP1 GREB1 GYG1 GZMA
GZMK HBB HBD HDAC4 HLA-DMB HLA-DQB1 HMBS HMGN2 HNMT IDH2 IDO1 IFITM1 IL10RA IL2RB INPP5A IPCEF1 IRS2 ITK KANK2 KAT2B KCNN2 KIF1B KLRB1 KYNU LAMA5
LAMC1 LCN2 LDLRAD4 LGR5 LRIG1 LY75 MAGEA3 MAGEA6 MAGED1 MAL MAN1C1 MDK MICAL2 MLPH MNDA MPP1 MRPS16 MS4A4A MS4A6A MX2 MYCL NACC2 NBL1 NCF2 NCKIPSD
NDRG3 NEFH NFE2L3 NLRP2 NME4 NMU NUDT4 ODC1 OGFOD3 OLFM4 P2RY13 P2RY14 PAK1 PCGF2 PCP4 PELI2 PFKM PIP4K2A PIP5K1B PITPNC1 PKIG PLAT PLBD1 PLN POLR1D
PPP3CB PRAME PRF1 PRKAR2B PRKCA PSAP PTK2 PTP4A3 RAB38 RAMP1 RARRES1 REG1A REG1B REG3A RNASE1 RNASE2 RNASE6 RNF144A RPS4Y1 RTN1 S100A12 SAMHD1 SAMSN1 SELL SEMA3C
SEMA4C SERPINB6 SFRP1 SIDT2 SLC15A2 SLC24A3 SLC25A11 SLC39A4 SLC44A4 SLC4A1 SLC6A8 SLC7A7 SNCA SNX10 SNX11 SOCS1 SORD SORT1 SRC SSX1 STXBP6 SVIL SYNGR2 TAL1 TCIM
TFDP2 TFF1 TGFBI TGM2 THOC5 TIAM1 TJP2 TM7SF2 TMOD1 TNFAIP2 TNFSF10 TRIB2 TRMT5 TSPAN15 TSPAN8 USP48 XCL1 XK

Down-regulated or lower (247):
ABCB1, ACAA2, ACAT2, ADGRG2, ADM, AHNAK, AKR1C2, ANKRD12, ANXA1, APH1A, APOH, AQP3, AREG, ATAD2, ATP6V1C1, ATP8B1, AUTS2, AZGP1, AZIN1, BAALC, BBOX1, BGN, BHLHE41, BICC1, BRD2,
CA12, CA2, CALML3, CASP2, CCN2, CCNL1, CD9, CEACAM1, CFD, CGA, CLDND1, CLEC2B, CLEC3B, CNOT7, COL6A3, COMP, COXFA4L2, CPT1A, CRABP1, CRABP2, CRP, CRYAB, CRYZ, CTSA, CTSD,
CTSZ, CXCL14, CYP3A5, CYTL1, DBI, DDX21, DDX3X, DKK1, DNAJA1, DSC3, DSG3, DSP, DUSP1, DUSP11, ECM1, EFHD1, EFNA1, EIF2S3, EIF3A, EIF5A, ELOC, EMP1, EMP2, EN1, ENAH,
ENPP1, EPS8L2, EXOC5, EZR, FABP4, FABP5, FCN3, FDX1, FN1, FNDC3B, G0S2, GABRP, GAS1, GLOD4, GLTP, GOLT1B, GOT1, GSTA1, HACD2, HMGCS2, HNRNPA0, HNRNPAB, HNRNPL, HOXC10, HOXC6,
HSD17B2, HSPA1A, HSPA9, HTRA1, IFI27, IFNGR1, IGFBP6, INHBA, ITGBL1, JMJD6, KCTD9, KLF6, KRT13, KRT14, KRT15, KRT16, KRT17, KRT19, KRT23, KRT5, KRT6B, LAMTOR3, LAPTM4A, LGALS4, LMAN1,
LPL, LRRFIP1, LUM, LY6E, MAN1A1, MAP7, MCL1, MEX3C, MGLL, MMP1, MPC1, MRPL13, MRPL18, MYO1B, NCK1, NFATC3, NNMT, NTRK2, OSTF1, PABPC3, PAPSS1, PAPSS2, PCDH9, PCM1, PCOLCE,
PDE4B, PDZK1, PEG10, PELI1, PERP, PIP, PKP2, PLEKHM1, PLS3, PMAIP1, POSTN, PPP1R3C, PRDX1, PRNP, PTN, PTPN13, PTPRE, PTS, PTTG1IP, PTX3, PXDN, RAB14, RAB1A, RAPGEF5, RBM34,
RBP4, RGCC, RIDA, RND3, RRAGC, RUNX1, S100A11, S100A2, SCAMP1, SCD5, SCGB1D2, SCGB2A1, SCGB2A2, SCRG1, SDC1, SDC2, SERINC1, SERPINA5, SERPINB2, SERPINB5, SGCE, SGK1, SH3BGRL3, SIRT3, SLC16A6,
SLC2A3, SLC35D1, SLC38A1, SLK, SLPI, SNAI2, SNX7, SPIN1, SPINK2, SPRR1A, SPRR1B, SPRR3, SS18, STC2, STK10, SWAP70, TACSTD2, TAF9B, TAGLN, TCP1, TF, THBS2, TIMP3, TM4SF1, TM9SF3,
TMBIM6, TMEM45A, TNFAIP6, TP63, TPD52L1, TRAM1, TRIM29, TRPS1, TVP23B, TXN, UBA6, UBR5, UGT2B28, UGT2B4, VDR, VPS4B, VTCN1, WEE1, YAF2, YIPF5, ZBTB35, ZNF665

Gene list: SMARCD1
